# LJP006 HCC515 24H-afatinib-10

Organism: Homo sapiens
Source: Enrichr library LINCS L1000 Chem Pert
Set type: genes differentially expressed after treatment with a drug or compound
Resource: https://clue.io/

Up-regulated or higher (157):
PKD1P1 TSPAN4 SQLE N4BP2L2 RAD9A ICAM1 CYP51A1 FDFT1 PRUNE2 IDS NEU1 KLHL24 HEXA NQO2 VDAC1 HSPBAP1 IFRD1 HSD17B7 SLC7A11 PSAP GARS1 SCD MTSS1 ACTB HSPH1
ASPN CYP1B1 P2RX4 AHNAK2 IL6R CD36 FAM117A HSPA6 ABHD4 CHAC1 TPP1 ADGRG1 SLC50A1 FCER1G HSP90AB1 NEAT1 PLIN2 DDIT3 G6PD AMDHD2 CBR3 SH3BGRL3 GBA1LP ENOPH1 GAA
GRN MOSPD1 DNASE2 AKR1C2 NPL UFM1 ANXA4 MLLT11 BAG3 UPP1 SH3YL1 NUPR1 UGDH RNF13 RRAGD PCGF1 PPP1R15A LDLR LOC399491 SLC3A2 MPP1 ATF4 CPVL CTSL SQSTM1
PYCR1 DPP4 ATP6V0D1 UAP1L1 ATP6V1C1 CTSK LSS ASS1 NQO1 KLF6 GRB10 CTSB BLVRB HTATIP2 MAD1L1 DNAJB1 MXI1 MAOA RRAGC LAMP2 NMRK1 RAB32 IFI30 AARS1 FAM50A
ZNF91 STX3 TRD CBS ADPRM HS1BP3 SLC7A7 GNS HACD1 MAP1LC3B NPIPA1 AKR1C1 RAB29 CYP1A1 INSIG1 SULT1A1 CD52 PIR LGALS3 MCOLN1 FTH1 HSPA1A MMP3 HMGCS1 ATP6AP1
EPHX1 LPIN1 P4HA2 ASAH1 HMOX1 NPC1 PRSS8 TSC22D3 CSTB CYB5R1 GATAD1 SDCBP YWHAZ NCF2 LAGE3 CHI3L1 CTSA LAMP1 HEXB GADD45A ERAP2 GPNMB GNPDA1 FABP3 SLC38A6
OSER1 ASNS TKT VAT1 SOWAHC NPC2 AKR1B10

Down-regulated or lower (160):
AKAP12, ALDH1A3, AMIGO2, ARHGDIB, ATAD2, B3GNT1, BNIP3L, C3, C7, CCL2, CCN1, CCN2, CCND1, CCND2, CCND3, CCNE2, CD24, CDC25A, CDH11, CDH2, CDK1, CDK2, CEMIP2, CENPU, CFI,
COL1A2, COL3A1, COL4A1, COL4A2, COX7A1, CSGALNACT1, CXCL1, DDX21, DKK3, DLK1, DMD, DNALI1, DNMT1, DPYSL2, DTL, DUSP6, DUT, E2F2, EFNA1, EIF5A, EMP1, ENC1, ERBB2, ERBB3, ETV1,
FANCI, FEN1, FGFR3, FGG, FILIP1L, FSTL1, GBP1, GINS1, GNG11, GOLT1B, GPRC5A, GRK5, GSTM3, HES1, ID3, IFITM1, IGF1R, IGFBP1, IGFBP2, IGFBP3, IGFBP5, IGFBP7, IL33, IL6ST, KRT15,
KRT7, LAMB1, LDHB, LIG1, LIMCH1, LRIG1, LUM, MAD2L1, MCM10, MCM2, MCM3, MCM4, MCM5, MGP, MMP10, MRPL17, MSH6, MYB, MYC, MYCBP, NEDD9, NR2F1, NR2F2, OLFM1, OXTR,
PCCB, PCNA, PDE4B, PDGFRA, PEG10, PEG3, PFKFB3, PLAT, PMEPA1, PNMA2, POLE2, PON3, PPP1R16B, PRKAR2B, PRKDC, PRSS23, PTN, PXDN, RAD51AP1, RBP1, RECQL, RGS5, RRM1, RRM2, SERPINA3,
SERPINE2, SFRP1, SIK1, SLIRP, SOX4, SPARC, SPARCL1, SRGN, SRM, STAR, TACSTD2, TCF4, TCIM, TFDP1, TFPI2, TGFBR2, TGM2, THBS1, TMEM47, TMPO, TNC, TNFRSF21, TNS3, TOP2A, TPM1,
TPM2, TRIP13, TSPAN13, TSPAN8, TYMS, UPK1B, WEE1, WNT5A, ZCCHC24, ZWINT
